# BRD-K60937893

Organism: Homo sapiens
Source: Harmonizome dataset LINCS L1000 CMAP Chemical Perturbation Consensus Signatures
Set type: small molecule perturbation
Association: gene-small molecule associations by differential expression of gene following small molecule perturbation
Measurement: gene expression by L1000 assay

Increased expression (281):
PEX1, DNAH6, KIDINS220, SENP6, PROS1, UBL3, NIPBL, WRN, TMEM231, SDCBP, CAPN7, CFAP74, DNAI1, TSPY1, CFAP45, ICAM3, RPL23A, AKAP9, RPGR, DNAH7, HCLS1, CREB1, CRYAB, ZNF195, RPS6KB1,
N4BP3, ABCA1, ALX1, SSB, ERCC6L, DST, SMC3, SF3B4, BUB1, EVL, SELL, MYO6, PPP4R3A, PAQR6, WASF3, PRCP, SPART, FOXJ1, TUBA4B, CREB3L2, CSNK1A1, RPS18, USP24, SF3B1, UBXN4,
RPS6KA5, BEX4, ZNF85, MOSPD2, SLC37A1, CDC50A, RPL41, TRAK2, DENND1C, PAXBP1, SLC2A10, MSH3, KATNIP, DDX60, TNC, COPB2, PCF11, XAF1, CENPF, RPS29, ZNF274, DOCK9, TPX2, ZNF43, RSU1,
TRIP11, MALT1, PCDH17, RPS10, RPS4X, USP47, LPAR3, CLK4, LRRC59, KDM3B, BCL2, METTL3, TDRD12, RNASE6, SCFD1, RNF146, CEP350, ZDHHC11, NCF4, CNN3, FBRS, MSL2, MATR3, PACRG, RRAGD,
MCF2L, RUNX3, TYR, USP20, H1-6, DHX32, PRKCD, PDIA5, RC3H2, CSDE1, GLO1, TOMM20, SYT2, ST3GAL6, MAL, LAPTM5, CWC25, GPRC5C, TGDS, CR2, PMEL, AGT, CRYL1, STX3, HSP90AA1,
SLC39A6, RASSF2, SLC23A2, IFT88, GDF5, RRAGA, NLRP2, MPDZ, ARHGEF6, EDEM3, FZD6, CD3D, SRGN, SOX10, NRCAM, COL4A3, ANKRD12, RAF1, RPL32, H6PD, HDAC6, CYLD, HMGB1, NMD3, BTN2A2,
CCL14, TTYH1, RSRC1, CTNNA1, RPS19, CLXN, XPC, ANKRD26, PPP2R3A, PLPP3, CLIC4, TEKT2, RPL21, SATB1, SLC25A36, ZBBX, ABITRAM, PJA2, HIPK1, MAP3K1, TPR, PLCB4, NPEPL1, EPB41L2, AMPD3,
GMDS, KCNN3, MS4A6A, TCERG1, ZFR, PIP4K2B, DOCK10, ENTPD1, NINL, NNT, UBE2H, ANKS1A, WDFY3, RAB3GAP2, FNBP4, KTN1, PIKFYVE, GNA13, PLEKHB1, DHFR, ANP32E, APOE, IFIT5, DIP2C, OSBPL9,
TNFSF10, CD40LG, ZNF33B, ALCAM, FUZ, RPL37A, EIF3M, PIP4K2A, RO60, DOCK2, TP53BP2, OSBP, RPS6, NBPF10, MAP3K2, ZMYND10, CLEC4M, TMEM47, MAN1A2, TOP2A, ASPM, ITGB7, DCT, CMAHP, CCR1,
RIOK3, CSPP1, NCKAP1L, DYNC2H1, STXBP1, GIMAP4, EYA3, CPSF4, LYST, MS4A1, FUBP1, IFI44L, RPS23, CDH3, TBC1D4, RBL2, BCLAF1, CPEB1, GRAMD2B, RNF6, RAB3D, RASA3, TPCN1, RPL34, CHD7,
SQSTM1, DNAH9, GP1BA, EAPP, COPB1, TPD52L1, KCNC3, ADNP2, DRC9, KAZN, EXTL2, LMAN1, AMBRA1, PTPRM, ZBTB1, DOP1B, ARPC1A, GATM, GPSM3, POFUT2, COTL1, PNMA8A, RPL31, SAP30, GIT2,
API5, SMC4, CDK7, RBM25, PRKAR2B, PICALM

Decreased expression (548):
LAMA3, PJA1, PRPS1L1, AIPL1, GSC2, TMC7, LINC00588, GRM7, ANKRD7, S1PR5, MLN, TAS2R13, CHRNB4, SOCS7, CYLC2, SLC25A31, NPY2R, PLSCR2, CDH9, SPO11, OR2J3, KDM4D, CFAP68, CRYBA2, OR11A1,
CNKSR2, VENTXP1, LGALS13, GCM2, PRPH2, SLC49A3, PAX4, STXBP5L, MOS, OR2B2, PGK2, TRAPPC8, ZNF205-AS1, TPH1, KNL1, LAMC3, STOML1, KCNV1, OR3A2, TBXA2R, MCF2L2, RFPL1, KERA, KRTAP4-7, SLC18A1,
TSSK2, PCDHB8, ST8SIA3, UTS2, RNF32, BAIAP2L2, OR7E24, TEX12, SHB, OR2F2, ACR, EIF5A2, SGCG, B3GALT5, NPBWR2, MORC1, PRND, CDH10, LDHAL6B, CDK5RAP1, PHF14, ASPSCR1, IDH3B, KRT37, SYNGR4,
DPM3, PSPH, TRPC5, GJA5, FAM186A, DECR1, UBQLN3, GJB5, VPS50, FGF3, CAMK1G, DDRGK1, FEZF2, IFNA1, CCIN, DHFRP3, NEB, CEACAM3, PDHA2, ATXN3L, DDX4, ROR2, THPO, STAMBPL1, PGAP2,
ZNF674, SOX18, PCDH11X, ANKRD36BP2, SLC4A10, ZNF839, TSBP1, ICAM5, GPR39, CORIN, EIF2B4, LY6G6C, CLCA3P, DOT1L, GPR22, NPVF, CHML, TREX2, HMOX2, COMMD4, PPP1R2C, C1orf216, NCR1, PDE6C, GARNL3,
FAM135A, SPOCK3, PPY, DNAH17, TSKS, VSIG10, RARS2, ADGRV1, CADPS, KCNJ10, PPEF2, CCDC144A, ARL15, GPR85, SLC25A42, ERI3, IL10, CCDC121, TULP2, KCNJ6, BRDT, RAB9BP1, MAPK7, FBXO4, G6PC3,
PKD1L1-AS1, KCNB2, BPESC1, MYO19, GRPR, MATN3, PRM2, AARSD1, F2RL3, SPINT3, EXO5, POU1F1, PCYT1B, SFT2D2, HCRTR2, STEEP1, POU2F3, OPRM1, OCM2, SOX15, MSH4, THNSL1, TEAD4, MAGEB3, UNG,
EVA1B, TRMU, DCC, IRGC, CHRNA4, NOC4L, PITPNM3, AGBL3, RBMXL2, NALF1, SHH, CACNA1C, SRD5A3, TEX264, ASIC2, NXPH3, TSSK1B, TMEM208, SLC30A10, MOBP, DKK1, PLA2G1B, OMD, OR1G1, HRH4,
ZNF157, MTMR7, KCNH1, GLRA1, CARD10, EFNB1, CTAGE11P, ASPHD1, CDY1, THAP9, CAMTA2, NME8, MC2R, AGBL5, MTMR8, ADCY10, ZNF440, OPRD1, PIGT, KCNMB4, NDUFAF5, NAGPA, BAIAP2, SLC35F5, GSTT1,
ZNF695, NPC1L1, MSLN, EFNA2, CRIP2, TSPAN2, EPCAM, PCDH8, GCNT4, PCSK1, SCN9A, LDB2, MMP27, CINP, TMEM186, BID, PCDHA6, MYO7B, PRSS50, SHCBP1L, F10, ERVMER34-1, RFPL1S, NAA10, USP53,
FSCN3, PANK2, FGF20, ALG3, REEP4, TIPIN, CELA2A, KIR3DL1, ETV4, MRPL46, GAA, ITPKA, P3H4, NECAB3, SI, PPP4R4, STX18, NPY5R, SLC2A4, ZNF365, FRK, PMCHL1, NRBP1, TMEM115, AVEN,
B3GALT2, CILK1, GPR3, NIPSNAP3B, PTHLH, FBLN1, TUBA4A, GAGE1, ST18, ORMDL2, CDH13, CHAF1A, ZNF804A, TAF13, ESRRB, GABRR1, ZNF80, HCN4, HSD17B2, MROH7, AMELX, GPR176, MOG, HERC4, SAA3P,
ACTL7A, SEZ6L, GID4, H4C7, RABEP2, PCDHGB4, AACS, IFNA5, KIF26B, SLC10A3, TNN, STK32B, AP5S1, CNMD, GNLY, GPRASP3, MMP28, NKIRAS2, OMP, HESX1, CTAGE1, RMDN3, POLR3B, DSC1, B3GALT1,
AIMP2, CYB561D2, CLMN, GDF10, DLGAP2, SPINT1, CELA3B, KRTAP2-4, PRF1, NDUFA2, ZNF780B, TARBP2, KIAA0408, CRHR2, ZNF81, CYSLTR1, REEP5, CIAPIN1, TMEM177, ALOX12B, SLC7A4, RAVER2, ATXN7L1, C10orf88, CERS6,
TEX14, GPS1, H3-4, VHL, COL19A1, HEXA-AS1, CENPQ, OR1A2, DRD4, FXYD7, GAN, SLC68A1, ACD, NEUROG3, LINC01587, GPR25, CCNJL, FCGR1A, TIMM22, R3HCC1, BPNT1, POLR3G, MC5R, CYB5R2, CARD14,
CHMP6, MSX2, PPY2P, NECTIN1, NFYC, INSL6, GS1-600G8.3, ZNF391, CARHSP1, WNT11, GADD45B, MAP2K5, CACNG2, FOXD2, CRYBB2P1, NUAK1, ACOT8, IL26, ANKLE2, OGN, TLL1, MRPL24, GUCY2F, FGF18, PRDM8,
PNLIPRP2, ENOX1, PYHIN1, MRPS11, PNLIP, FLAD1, TAS2R16, CA3, JPH3, IQCH, ADGB, OR1E1, HOXC5, TRH, DMP1, SEZ6L2, OR2B6, PDC, C14orf93, HTR2C, OAZ3, DDO, MTERF4, FAM204A, LHCGR,
A4GNT, CC2D2B, INHA, ADAM29, HIF1AN, DLX2, USP46, SLC5A4, ZNF613, SLC25A30, RFC5, AFAP1, C12orf43, PRKCE, SLC38A12, C3orf52, LRRTM4, SNX29P2, FRMPD4, IL20RA, ARL14, BCS1L, HECW1, C17orf75, NPPB,
MC3R, IKBKG, HSPA1L, PROC, ZNF749, CPB1, ADAM3A, XPO4, SYCE1L, KNOP1, BDKRB1, KRTAP1-3, RNFT2, DSG1, MARCO, RAG2, ZNF770, TAS2R9, RTCB, MTG1, TPSAB1, DSCR4, PDE12, UBIAD1, ELOA2,
TLX3, ZNF407, IL2, ATPAF2, PARPBP, KLHDC4, MRPL41, BICDL1, OXLD1, TMUB2, DTYMK, SLCO5A1, SPINK1, XCR1, E2F1, KCNA1, NDUFA9, HTR2A, PEX26, EIF2B3, MYO16, SH2D3A, TNP2, ISLR, MYDGF,
HOXD11, TMEM143, OIP5, DKK2, TBC1D30, GRPEL1, HNRNPA3P1, MCHR1, ZPBP, RNF17, FOXD3, HAND2, AP3B2, SRBD1, SLC38A7, DENND2D, METTL2B, SPATA31F2P, PKDREJ, TFAP4, KRT85, TTTY15, BMP3, AMDHD2, PCDHA9,
PRSS1, ANTKMT, PEX5L, USH2A, CPA2, FBXO22, HS3ST3B1, ZNF236, TRAPPC13, HOXB8, GP5, USB1, PAX7, SKIL, OR10H2, DHODH, CASS4, MAGEC3, ADO, TIMM8A, ATP1B4, SSTR1, CRISP2
